Organism: Homo sapiens
Source: Enrichr library LINCS L1000 Chem Pert
Set type: genes differentially expressed after treatment with a drug or compound
Resource: https://clue.io/

Up-regulated or higher (90):
- SKP1 (S-phase kinase associated protein 1)
- CDH2 (cadherin 2)
- ANK1 (ankyrin 1)
- TAF1A (TATA-box binding protein associated factor, RNA polymerase I subunit A)
- UFM1 (ubiquitin fold modifier 1)
- ITPR3 (inositol 1,4,5-trisphosphate receptor type 3)
- ERG (ETS transcription factor ERG)
- ING1 (inhibitor of growth family member 1)
- GTF2H3 (general transcription factor IIH subunit 3)
- NIBAN1 (niban apoptosis regulator 1)
- AP3B1 (adaptor related protein complex 3 subunit beta 1)
- H1-10 (H1.10 linker histone)
- SLC35B1 (solute carrier family 35 member B1)
- CD58 (CD58 molecule)
- ACKR4 (atypical chemokine receptor 4)
- CEACAM1 (CEA cell adhesion molecule 1)
- PTK2B (protein tyrosine kinase 2 beta)
- ITGA8 (integrin subunit alpha 8)
- ZNF813 (zinc finger protein 813)
- ATP5MG (ATP synthase membrane subunit g)
- AHCYL2 (adenosylhomocysteinase like 2)
- FAM234B (family with sequence similarity 234 member B)
- ARID1A (AT-rich interaction domain 1A)
- PNP (purine nucleoside phosphorylase)
- PTPRF (protein tyrosine phosphatase receptor type F)
- ITGA4 (integrin subunit alpha 4)
- ALG8 (ALG8 alpha-1,3-glucosyltransferase)
- CDC42BPA (CDC42 binding protein kinase alpha)
- SORBS3 (sorbin and SH3 domain containing 3)
- PMPCA (peptidase, mitochondrial processing subunit alpha)
- WIPI1 (WD repeat domain, phosphoinositide interacting 1)
- BABAM2 (BRISC and BRCA1 A complex member 2)
- ASIP (agouti signaling protein)
- PIGF (phosphatidylinositol glycan anchor biosynthesis class F)
- CCNC (cyclin C)
- HMOX2 (heme oxygenase 2)
- PMP22 (peripheral myelin protein 22)
- ADI1 (acireductone dioxygenase 1)
- GRN (granulin precursor)
- DPT (dermatopontin)
- ST3GAL6 (ST3 beta-galactoside alpha-2,3-sialyltransferase 6)
- BAX (BCL2 associated X, apoptosis regulator)
- CACNA1I (calcium voltage-gated channel subunit alpha1 I)
- EEF1D (eukaryotic translation elongation factor 1 delta)
- CD164 (CD164 molecule)
- GAR1 (GAR1 ribonucleoprotein)
- ALMS1 (ALMS1 centrosome and basal body associated protein)
- CARMIL1 (capping protein regulator and myosin 1 linker 1)
- DUSP4 (dual specificity phosphatase 4)
- TMEM97 (transmembrane protein 97)
- GULP1 (GULP PTB domain containing engulfment adaptor 1)
- DYNC1LI2 (dynein cytoplasmic 1 light intermediate chain 2)
- AMZ2 (archaelysin family metallopeptidase 2)
- APOE (apolipoprotein E)
- ST3GAL5 (ST3 beta-galactoside alpha-2,3-sialyltransferase 5)
- BRCA2 (BRCA2 DNA repair associated)
- EPS8 (EGFR pathway substrate 8, signaling adaptor)
- NOP14-AS1 (NOP14 antisense RNA 1)
- NPBWR2 (neuropeptides B and W receptor 2)
- ASAP3 (ArfGAP with SH3 domain, ankyrin repeat and PH domain 3)
- ADRB2 (adrenoceptor beta 2)
- HMBS (hydroxymethylbilane synthase)
- DYNLL1 (dynein light chain LC8-type 1)
- PSMG1 (proteasome assembly chaperone 1)
- HIC2 (HIC ZBTB transcriptional repressor 2)
- ATOSB (atos homolog B)
- NR2F6 (nuclear receptor subfamily 2 group F member 6)
- GHR (growth hormone receptor)
- CALCB (calcitonin related polypeptide beta)
- DNAL4 (dynein axonemal light chain 4)
- BPIFA1 (BPI fold containing family A member 1)
- ACAT2 (acetyl-CoA acetyltransferase 2)
- XK (X-linked Kx blood group antigen, Kell and VPS13A binding protein)
- INF2 (inverted formin 2)
- CAPRIN2 (caprin family member 2)
- SHTN1 (shootin 1)
- SYNGR3 (synaptogyrin 3)
- ITGB3 (integrin subunit beta 3)
- ASGR2 (asialoglycoprotein receptor 2)
- ARHGEF6 (Rac/Cdc42 guanine nucleotide exchange factor 6)
- AKAP1 (A-kinase anchoring protein 1)
- RARB (retinoic acid receptor beta)
- MPC2 (mitochondrial pyruvate carrier 2)
- ANKRD26 (ankyrin repeat domain 26)
- CENPN (centromere protein N)
- ERBB2 (erb-b2 receptor tyrosine kinase 2)
- AKAP9 (A-kinase anchoring protein 9)
- PNLIPRP2 (pancreatic lipase related protein 2 (gene/pseudogene))
- CEP104 (centrosomal protein 104)
- HCG4B (HLA complex group 4B)

Down-regulated or lower (93):
TESK1 ARHGAP28 IKBKB AKT1 CDC14A RTRAF AHR TSC22D3 DSG2 XBP1 BABAM2 KYAT3 ZNF783 ARHGAP33 IDH3G AP2B1 CRB1 BAD KIAA0319L NAV2 LPCAT4 ALMS1 EPRS1 OCEL1 LILRB2
PLEKHH3 AP1M2 ZNF787 HAVCR1 RITA1 JAK2 PLK1 ZNHIT6 CNOT7 EBP GRM4 IPO7 CDC45 FAM50A LRFN4 PDE4DIP AHNAK PPIL2 AURKA IL21R ABHD2 CBLL1 MNAT1 ANAPC5 ATP8B2
RAD9A TUBB6 TCF12 FAM131B BLOC1S1 CRISP3 BHLHE40 ZNF79 ZNHIT3 SNCA AMACR ALG12 DNASE1L1 KCNQ1 PIP4K2A ASGR1 COX7A2 BLTP1 NPHS2 PVALB ECPAS IQGAP1 DTNA ZNHIT2 GJD2
TRIO CDKN2D NRP1 SPINK2 POP4 AGGF1 AARS1 ATG9A NPHS1 DNAJC6 ATOX1 PTGDR LSM5 GSAP NPAS2 ISG20 RBM6 GFPT1

Set: CPC014 SKB 24H-BRD-K50387473-10.0
